Organism: Homo sapiens
Source: Enrichr library LINCS L1000 Chem Pert
Set type: genes differentially expressed after treatment with a drug or compound
Resource: https://clue.io/

Up-regulated or higher (58):
ABHD4, ACKR3, AKR1B10, ATP1B1, BAMBI, BCL6, C1orf54, CFB, CHN1, CLU, COL11A1, COL1A1, COL1A2, COL3A1, CRIP1, CYP4B1, DDIT4, EFNA1, ELF3, F13A1, GRN, H1-2, HMGCS1, HMOX1, KRT13,
KRT19, KRT4, MAST4, MDK, ME1, MPPED2, MUC4, MVP, NHERF1, PIR, PLAAT4, POSTN, PSMB8, PYCARD, RAB31, RARRES1, RASSF2, SCPEP1, SCRG1, SELENBP1, SELENOP, SLC35A3, SULT1A1, SULT1A2, TMEM100,
TMT1A, TNFSF10, TPD52L1, TSC22D3, TSPAN7, UCHL1, WIF1, YPEL5

Down-regulated or lower (45):
CCN1, TUBB2A, GPRC5A, CTNNAL1, IL13RA2, PHLDA2, FOSL1, AREG, EEF1A2, RFTN1, MAFF, PFKP, PAEP, MAL, TPSAB1, GEM, MAP7, IER3, TPSB2, TNFRSF21, DUSP4, TIMM13, SFRP1, RPS11, MYBL1,
DCBLD2, NPM1, LIF, EIF5A, TFPI2, PHLDA1, SNX10, ANXA1, GDF15, DSCC1, FHL1, ITGB5, ELOVL6, ITGA6, MFSD12, SPINK1, GAL, RFC5, CCND1, SPRY2

Gene set: LJP006 BT20 24H-afatinib-0.12
